Gene list: Bms-470539 Human Synovial Fibroblasts GSE98658 1
Species: Homo sapiens
Database: Enrichr library RNAseq Automatic GEO Signatures Human
Study: GSE98658
Set type: genes differentially expressed between conditions of a GEO RNA-seq study

Up-regulated or higher (250):
ABCB5, ABCF1, AC002398.9, AC004967.7, AC019097.7, AC063976.7, AC245100.1, ACACA, ACBD3, ACSL3, ACTL10, AEN, ALAS1, ALOX15B, AMDHD2, AP1AR, AP5Z1, ARHGAP1, ARL8B, ARSG, ATG4A, ATP6V0A1, ATP6V0B, ATP6V0D1, ATP6V1A,
ATP6V1B2, ATP6V1C1, ATP6V1E1, ATP6V1F, ATP6V1G1, ATP6V1H, BAX, BBC3, BRI3, CALM2P2, CARS2, CCR1, CD276, CDK4, CDKL1, CDKN1A, CH17-264B6.4, CH17-385C13.2, CH507-42P11.8, CHMP2B, CHMP4B, CLCN6, CLCN7, CLDN12, CLEC4A,
CLTA, CNDP2, COQ10B, CRYM, CTD-2014B16.2, CTD-2331H12.8, CTNS, CTTN, CYP51A1, DBI, DDRGK1, DMKN, DMTN, DNAAF11, DNAI3, DOLK, DUSP14, DUSP23, DUSP3, DYRK3, EIF4BP6, EPS15L1, FADS1, FADS2, FASN,
FCHO2, FDFT1, FDPS, FKBP15, GBA1, GCSH, GLB1, GLMP, GM2A, GNPDA1, GPAT4, GPNMB, GRAMD4, GRN, GSTO1, H2BC11, HEXB, HMGCR, HMGCS1, HMGXB3, HMOX1, HS1BP3, IDI1, INSIG1, IRAK1,
KDM4D, KIAA0319, LAMTOR1, LDLR, LHFPL2, LPCAT3, LRFN1, LRRC8A, LSS, LYPLAL1, M6PR, MAP4K5, MAPK6, MDM2, MEF2B, MMP14, MOSPD1, MPV17, MSMO1, MTRF1L, MVD, MVK, NAGLU, NEU1, NPC1,
NPC2, NSDHL, NUDT4B, NUDT4P2, ORAI3, PCYT2, PEPD, PFKFB2, PFKM, PGBD3, PHLDA3, PI4K2A, PIP4P1, PLA2G15, PLEKHB2, PLEKHM1, PLEKHM2, PLEKHO1, PLK3, PNMA6A, POTEF, PPFIA3, PPHLN1, PPP1R15A, PPP1R37,
PRDM4, PSMD1, PTP4A1, RAB1A, RAB33A, RAB4B, RAB7A, RAB9A, RBM19, RCBTB1, RDH11, RENBP, RGPD5, RHOQ, RHOQP1, RIMOC1, RND3, RNF2, RP1-130H16.18, RP11-20I23.3, RP11-452D2.2, RP11-542C16.2, RP11-603J24.9, RP11-611O2.3, RP11-613M10.8,
RP5-1021I20.4, RPL18AP3, RPL5P23, RPS27L, RRAGC, SCD, SELENOK, SERPINA10, SH2D5, SHANK3, SLC17A5, SLC20A1, SLC20A2, SLC25A16, SLC25A18, SLC25A44, SLC27A4, SLC2A6, SLC35F5, SLC38A12, SLC38A7, SLC61A1, SLC71A1, SLX1A, SNAP23,
SNAPC5, SNRNP27, SOAT1, SP100, SQLE, SQSTM1, SREBF1, SREBF2, ST13P5, STAM, STARD4, STX3, SYT1, TANGO2, TBC1D17, TBC1D2, TCEAL1, TCEAL9, TDP2, TEKTIP1, TIGAR, TIMM10B, TM7SF3, TMBIM1, TMEM126B,
TMEM144, TMEM14C, TMEM171, TMEM192, TMEM234, TMEM70, TNFRSF10B, TPM4, TPP1, TRIAP1, UQCRFS1, UTP25, VPS18, VPS26A, VPS26C, VPS37A, VPS37B, WASHC2A, WASHC5, WBP2, WDR37, YOD1, ZFAND6, ZNF296, ZNF57

Down-regulated or lower (250):
AC004076.7, AC010970.2, AC084219.2, AC092651.1, AC144530.1, AC234582.2, ACAA2, ACACB, ACAP3, ACSM2A, ADAM1B, AGAP5, ALG1L9P, ANKRD26, ANKRD36B, AP4B1, ARL10, ASB18, ASH1L, ASTE1, ATXN3, BBIP1, BCL3, BICDL1, BIRC6,
BMS1P3, BPTF, BRWD1, C12orf76, C2orf68, C6orf163, CASTOR1, CCDC134, CCDC138, CCDC183, CCDC28B, CCDC57, CCL16, CCR7, CD300LG, CDC42BPA, CDHR4, CDK6, CDKN2C, CEL, CEP170P1, CHKB-CPT1B, CHP2, CKLF-CMTM1, CLK4,
COX15, CRIPAK, CRYGS, CSF2RA, CTD-2063L20.1, CTNNBIP1, CWC25, CYP4F8, CYSLTR1, DDX17, DENND1B, DIPK1B, DNAH2, EEF1E1-BLOC1S5, EEFSEC, EFCAB10, EFCAB12, EGFL8, ELMO3, ELMOD3, EML3, ETFBKMT, FAM106A, FAM185BP, FAM76B,
FANCM, FFAR2, FOXL2NB, FUT1, GLI4, GPALPP1, GPATCH2L, GSDMB, GVQW1, H2AC18, HCG27, HELB, HNRNPA1L2, HNRNPA1L3, HSD17B1P1, HTN1, IKZF2, ING1, INTS6L, ITGA9, KCNMB1, KDM4C, KLK10, KLRA1P, KMT2D,
LA16C-431H6.6, LCAT, LDB2, LDLRAD2, LIME1, LIN28A, LINGO1, LRP2BP, LRRD1, LUC7L3, MAP3K15, MDM4, MIPOL1, MLYCD, MMP25, MON2, MSS51, MTBP, MTCO3P12, MUSK, MYO15A, NBPF20, NEB, NF1, NFIC,
NPIPB9, NPM1P6, NR1I3, NR5A2, NTAN1P2, NUGGC, OXSM, P4HTM, PAQR6, PDE11A, PDK4, PEBP4, PER2, PFN1P8, PLCE1, PLCXD1, POGZ, POLDIP3, POLG2, PPIAL4G, PRR14L, PRR3, PRX, PSRC1, PTK6,
PTN, RAB4B-EGLN2, RBFOX2, RBM5, RBMS1P1, RGPD3, RGS10, RHD, RIC8B, RP1-241P17.4, RP11-124L9.2, RP11-176H8.1, RP11-231P20.2, RP11-274B21.12, RP11-274B21.3, RP11-287D1.3, RP11-305M3.2, RP11-36C20.1, RP11-384K6.6, RP11-438L7.3, RP11-468E2.1, RP11-598P20.3, RP11-762H8.2, RP11-9J18.1, RP4-635E18.9,
RP4-641G12.4, RPL5P12, RPL7P47, RPL7P9, RPS20P22, RPS3AP26, RYR3, SCIMP, SERPINB6, SETD5, SFPQ, SIK1, SIRT4, SIX5, SLC25A20, SLC26A10P, SLC4A1, SLC52A1, SLC5A2, SLF1, SLITRK5, SNX29P2, SOCS7, SPPL2B, SREK1,
SRP9P1, SSBP2, STKLD1, SULT1B1, TBC1D10C, TBC1D32, TCEANC, TDG, TEX35, TFAP2E, TGM1, TMEM170A, TMEM213, TMEM240, TMEM39B, TNS4, TPTE2P2, TREX2, TRIM13, TRIM45, TRIM52, TUBE1, U2AF1L4, UBE2SP1, VENTX,
WDR27, WDR90, XKR4, XPNPEP3, YJU2B, ZBTB37, ZBTB48, ZFHX4, ZFP42, ZHX1, ZMYND10, ZNF14, ZNF165, ZNF19, ZNF225, ZNF34, ZNF445, ZNF518A, ZNF530, ZNF559-ZNF177, ZNF599, ZNF638, ZNF652, ZNF772, ZNF791
